# MGS849 Murine age2wk quad nebulin KO v WT E-MEXP-733

Organism: Mus musculus
Source: Enrichr library SysMyo Muscle Gene Sets
Set type: genes differentially expressed in disease samples or models against controls
Resource: http://sys-myo.rhcloud.com/

Up-regulated or higher (134):
- Rgcc (regulator of cell cycle)
- Snhg6 (small nucleolar RNA host gene 6)
- 2810021J22Rik (RIKEN cDNA 2810021J22 gene)
- Gsto1 (glutathione S-transferase omega 1)
- Emp2 (epithelial membrane protein 2)
- Shc4 (SHC (Src homology 2 domain containing) family, member 4)
- Cenpp (centromere protein P)
- Slc43a1 (solute carrier family 43, member 1)
- Npnt (nephronectin)
- Fndc3c1 (fibronectin type III domain containing 3C1)
- Meg3 (maternally expressed 3)
- Plxnb2 (plexin B2)
- Ift81 (intraflagellar transport 81)
- Gm9794 (predicted pseudogene 9794)
- Dock7 (dedicator of cytokinesis 7)
- Firre (functional intergenic repeating RNA element)
- Ankrd44 (ankyrin repeat domain 44)
- Rbp7 (retinol binding protein 7, cellular)
- Micall1 (microtubule associated monooxygenase, calponin and LIM domain containing -like 1)
- Mgst2 (microsomal glutathione S-transferase 2)
- Fam171b (family with sequence similarity 171, member B)
- Col23a1 (collagen, type XXIII, alpha 1)
- Gm20632
- Hsf2bp (heat shock transcription factor 2 binding protein)
- Zfp90 (zinc finger protein 90)
- Hpgd (hydroxyprostaglandin dehydrogenase 15 (NAD))
- Mcm7 (minichromosome maintenance complex component 7)
- Osbpl3 (oxysterol binding protein-like 3)
- Igsf1 (immunoglobulin superfamily, member 1)
- C920006O11Rik (RIKEN cDNA C920006O11 gene)
- Dnm3os (dynamin 3, opposite strand)
- Myh3 (myosin, heavy polypeptide 3, skeletal muscle, embryonic)
- Pax7 (paired box 7)
- Haus1 (HAUS augmin-like complex, subunit 1)
- Airn (antisense Igf2r RNA)
- Slc38a1 (solute carrier family 38, member 1)
- Nsun2 (NOL1/NOP2/Sun domain family member 2)
- Adam19 (ADAM metallopeptidase domain 19)
- Rspo3 (R-spondin 3)
- Capn6 (calpain 6)
- Sertad1 (SERTA domain containing 1)
- Ccn1 (cellular communication network factor 1)
- Kcnk2 (potassium channel, subfamily K, member 2)
- Gab1 (growth factor receptor bound protein 2-associated protein 1)
- Tnnc1 (troponin C, cardiac/slow skeletal)
- Aatk (apoptosis-associated tyrosine kinase)
- Usp11 (ubiquitin specific peptidase 11)
- Snhg5 (small nucleolar RNA host gene 5)
- Nt5c2 (5'-nucleotidase, cytosolic II)
- Cd68 (CD68 antigen)
- Fam110a (family with sequence similarity 110, member A)
- Rgs2 (regulator of G-protein signaling 2)
- Efs (embryonal Fyn-associated substrate)
- Otog (otogelin)
- Fip1l1 (factor interacting with PAPOLA and CPSF1)
- Dync2h1 (dynein cytoplasmic 2 heavy chain 1)
- Rrad (Ras-related associated with diabetes)
- Tpm3 (tropomyosin 3, gamma)
- Ifitm1 (interferon induced transmembrane protein 1)
- Gdnf (glial cell line derived neurotrophic factor)
- Rap1gap2 (RAP1 GTPase activating protein 2)
- Cxcl10 (C-X-C motif chemokine ligand 10)
- Penk (preproenkephalin)
- Sorbs1 (sorbin and SH3 domain containing 1)
- Klf10 (Kruppel-like transcription factor 10)
- Egln3 (egl-9 family hypoxia-inducible factor 3)
- Hadhb (hydroxyacyl-CoA dehydrogenase trifunctional multienzyme complex subunit beta)
- Tpsab1 (tryptase alpha/beta 1)
- Rapgef4 (Rap guanine nucleotide exchange factor (GEF) 4)
- Dsp (desmoplakin)
- Slc35f5 (solute carrier family 35, member F5)
- Igll1 (immunoglobulin lambda-like polypeptide 1)
- Fdft1 (farnesyl diphosphate farnesyl transferase 1)
- Acsl3 (acyl-CoA synthetase long-chain family member 3)
- Ncam1 (neural cell adhesion molecule 1)
- Rtl3 (retrotransposon Gag like 3)
- Gprasp1 (G protein-coupled receptor associated sorting protein 1)
- Fxyd3 (FXYD domain-containing ion transport regulator 3)
- Fgf7 (fibroblast growth factor 7)
- Inpp5f (inositol polyphosphate-5-phosphatase F)
- Vcpkmt (valosin containing protein lysine (K) methyltransferase)
- Snhg12 (small nucleolar RNA host gene 12)
- Ddn (dendrin)
- Bltp3b (bridge-like lipid transfer protein family member 3B)
- Snord22 (small nucleolar RNA, C/D box 22)
- Nrbp2 (nuclear receptor binding protein 2)
- Junb (jun B proto-oncogene, AP-1 transcription factor subunit)
- Mt2 (metallothionein 2)
- Prr32 (proline rich 32)
- Fez1 (fasciculation and elongation protein zeta 1)
- Igf2bp2 (insulin-like growth factor 2 mRNA binding protein 2)
- Ypel3 (yippee like 3)
- Zdbf2 (zinc finger, DBF-type containing 2)
- Apobec1 (apolipoprotein B mRNA editing enzyme, catalytic polypeptide 1)
- Abhd17c (abhydrolase domain containing 17C)
- 6230400D17Rik (RIKEN cDNA 6230400D17 gene)
- Fhl2 (four and a half LIM domains 2)
- Cdc42bpg (CDC42 binding protein kinase gamma)
- Gprasp2 (G protein-coupled receptor associated sorting protein 2)
- Tmem62 (transmembrane protein 62)
- Arhgap24 (Rho GTPase activating protein 24)
- Napb (N-ethylmaleimide sensitive fusion protein attachment protein beta)
- Map3k7cl (Map3k7 C-terminal like)
- Armh4 (armadillo-like helical domain containing 4)
- Gm12688 (predicted gene 12688)
- B230354K17Rik (RIKEN cDNA B230354K17 gene)
- Myh7 (myosin, heavy polypeptide 7, cardiac muscle, beta)
- Klf5 (Kruppel-like transcription factor 5)
- Chic2 (cysteine-rich hydrophobic domain 2)
- Zzz3 (zinc finger, ZZ domain containing 3)
- Avil (advillin)
- Nrk (Nik related kinase)
- Bach2 (BTB and CNC homology, basic leucine zipper transcription factor 2)
- Arhgap36 (Rho GTPase activating protein 36)
- Hoga1 (4-hydroxy-2-oxoglutarate aldolase 1)
- Rian (RNA imprinted and accumulated in nucleus)
- Col20a1 (collagen, type XX, alpha 1)
- Ctdp1 (CTD phosphatase subunit 1)
- Cd151 (CD151 antigen)
- Zfp874a (zinc finger protein 874a)
- Ablim1 (actin-binding LIM protein 1)
- Gm26532
- Sap30 (Sin3A associated protein 30)
- Tnfrsf23 (tumor necrosis factor receptor superfamily, member 23)
- Mbtd1 (mbt domain containing 1)
- Trp53inp1 (transformation related protein 53 inducible nuclear protein 1)
- 6430590A07Rik (RIKEN cDNA 6430590A07 gene)
- Zfp53 (zinc finger protein 53)
- Gsdme (gasdermin E)
- Myl2 (myosin, light polypeptide 2, regulatory, cardiac, slow)
- Cyld (CYLD lysine 63 deubiquitinase)
- Tmem53 (transmembrane protein 53)
- Tmem87a (transmembrane protein 87A)
- F2 (coagulation factor II)

Study: E-MEXP-733
